Organism: Homo sapiens
Source: Enrichr library LINCS L1000 Chem Pert
Set type: genes differentially expressed after treatment with a drug or compound
Resource: https://clue.io/

Up-regulated or higher (119):
- ATXN10 (ataxin 10)
- C5 (complement C5)
- CCT2 (chaperonin containing TCP1 subunit 2)
- SNCA (synuclein alpha)
- ASMT (acetylserotonin O-methyltransferase)
- SLC5A6 (solute carrier family 5 member 6)
- RAD23A (RAD23 nucleotide excision repair protein A)
- DEFB1 (defensin beta 1)
- MSH6 (mutS homolog 6)
- AKR1B1 (aldo-keto reductase family 1 member B)
- FBXO9 (F-box protein 9)
- JUN (Jun proto-oncogene, AP-1 transcription factor subunit)
- DNMT3L (DNA methyltransferase 3 like)
- CBLL1 (Cbl proto-oncogene like 1)
- IGHM (immunoglobulin heavy constant mu)
- AP1S1 (adaptor related protein complex 1 subunit sigma 1)
- NPC1 (NPC intracellular cholesterol transporter 1)
- CDH3 (cadherin 3)
- NPM1 (nucleophosmin 1)
- MAIP1 (matrix AAA peptidase interacting protein 1)
- HTR3A (5-hydroxytryptamine receptor 3A)
- PKP3 (plakophilin 3)
- ITGA6 (integrin subunit alpha 6)
- EZH1 (enhancer of zeste 1 polycomb repressive complex 2 subunit)
- CORT (cortistatin)
- APBA1 (amyloid beta precursor protein binding family A member 1)
- EP400 (E1A binding protein p400)
- CBFA2T2 (CBFA2/RUNX1 partner transcriptional co-repressor 2)
- GHR (growth hormone receptor)
- ARIH1 (ariadne RBR E3 ubiquitin protein ligase 1)
- HEMK1 (HemK methyltransferase 1, mitochondrial release factors N(5)-glutamine)
- DSG2 (desmoglein 2)
- ADCYAP1 (adenylate cyclase activating polypeptide 1)
- INF2 (inverted formin 2)
- CCL25 (C-C motif chemokine ligand 25)
- COL1A1 (collagen type I alpha 1 chain)
- KLHL26 (kelch like family member 26)
- CPD (carboxypeptidase D)
- ARID5A (AT-rich interaction domain 5A)
- NAV2 (neuron navigator 2)
- ACTG1 (actin gamma 1)
- PRKAG2 (protein kinase AMP-activated non-catalytic subunit gamma 2)
- VCL (vinculin)
- COTL1 (coactosin like F-actin binding protein 1)
- BTF3P11 (basic transcription factor 3 pseudogene 11)
- FFAR2 (free fatty acid receptor 2)
- CYP3A43 (cytochrome P450 family 3 subfamily A member 43)
- PPFIBP2 (PPFIB scaffold protein 2)
- C2CD5 (C2 calcium dependent domain containing 5)
- MLEC (malectin)
- IFT122 (intraflagellar transport 122)
- DTL (denticleless E3 ubiquitin protein ligase adapter)
- APOE (apolipoprotein E)
- PHKB (phosphorylase kinase regulatory subunit beta)
- AMDHD2 (amidohydrolase domain containing 2)
- CFH (complement factor H)
- ALMS1 (ALMS1 centrosome and basal body associated protein)
- PPP2R5D (protein phosphatase 2 regulatory subunit B'delta)
- CRLF1 (cytokine receptor like factor 1)
- DCAF10 (DDB1 and CUL4 associated factor 10)
- EMC7 (ER membrane protein complex subunit 7)
- STK10 (serine/threonine kinase 10)
- ALG12 (ALG12 alpha-1,6-mannosyltransferase)
- SPIDR (scaffold protein involved in DNA repair)
- ASRGL1 (asparaginase and isoaspartyl peptidase 1)
- TAX1BP1 (Tax1 binding protein 1)
- CDHR1 (cadherin related family member 1)
- ATP2C1 (ATPase secretory pathway Ca2+ transporting 1)
- NAXD (NAD(P)HX dehydratase)
- CPA4 (carboxypeptidase A4)
- DBH (dopamine beta-hydroxylase)
- CDC25C (cell division cycle 25C)
- CYP2E1 (cytochrome P450 family 2 subfamily E member 1)
- PAIP1 (poly(A) binding protein interacting protein 1)
- TBC1D1 (TBC1 domain family member 1)
- TRIM13 (tripartite motif containing 13)
- COL8A2 (collagen type VIII alpha 2 chain)
- CALM1 (calmodulin 1)
- CEP76 (centrosomal protein 76)
- RACK1 (receptor for activated C kinase 1)
- GABRA3 (gamma-aminobutyric acid type A receptor subunit alpha3)
- XPNPEP3 (X-prolyl aminopeptidase 3)
- CACYBP (calcyclin binding protein)
- HTR2C (5-hydroxytryptamine receptor 2C)
- GNB5 (G protein subunit beta 5)
- GMNN (geminin DNA replication inhibitor)
- CUL5 (cullin 5)
- ATP6V1C1 (ATPase H+ transporting V1 subunit C1)
- AHR (aryl hydrocarbon receptor)
- ST6GAL1 (ST6 beta-galactoside alpha-2,6-sialyltransferase 1)
- ITGA5 (integrin subunit alpha 5)
- EOLA1 (endothelium and lymphocyte associated ASCH domain 1)
- ITGA8 (integrin subunit alpha 8)
- CUL4B (cullin 4B)
- CNMD (chondromodulin)
- ARHGAP12 (Rho GTPase activating protein 12)
- DDX31 (DEAD-box helicase 31)
- BACH2 (BACH transcriptional regulator 2)
- PPFIBP1 (PPFIB scaffold protein 1)
- PPIA (peptidylprolyl isomerase A)
- CDC40 (cell division cycle 40)
- DIO3 (iodothyronine deiodinase 3)
- GDI2 (GDP dissociation inhibitor 2)
- C6orf47 (chromosome 6 open reading frame 47)
- CCDC144A (coiled-coil domain containing 144A)
- HSD17B11 (hydroxysteroid 17-beta dehydrogenase 11)
- BMP10 (bone morphogenetic protein 10)
- PPP1CC (protein phosphatase 1 catalytic subunit gamma)
- NOTCH1 (notch receptor 1)
- CHRDL1 (chordin like 1)
- MGRN1 (mahogunin ring finger 1)
- PHKA1 (phosphorylase kinase regulatory subunit alpha 1)
- ALDH4A1 (aldehyde dehydrogenase 4 family member A1)
- DMWD (DM1 locus, WD repeat containing)
- ING1 (inhibitor of growth family member 1)
- CXCR5 (C-X-C motif chemokine receptor 5)
- MVB12B (multivesicular body subunit 12B)
- EHD1 (EH domain containing 1)
- DLGAP4 (DLG associated protein 4)

Down-regulated or lower (127):
AAK1, ABHD2, ACADL, ACTA1, ACTB, ACTR5, ADAM3A, ADAMTS7, ADCY2, ADGRE3, ALAD, ALOX12, AMH, ANKLE2, AP4S1, APAF1, APPBP2, ARHGAP26, ARL1, ASB1, ASB8, ATP5MJ, ATP6V1D, ATP8B4, AURKA,
AVEN, B3GALT1, BABAM2, BACH1, BCAT1, BCL7A, BTD, C7, CACNB1, CACNG2, CADM4, CALU, CAPN1, CCDC33, CCL22, CCT5, CD164, CDC16, CDHR5, CELA2B, CENPA, CES3, CHRNA4, CIB2, CILP,
CLSTN1, CNN3, CNOT4, COL4A6, COX5B, CTSD, CYP1A1, DAG1, DAXX, DCAKD, DDOST, DEGS1, DHRS2, DNAJC1, DRD1, DUSP3, EED, EGFR, EIF4EBP1, ELMO1, ERBB3, ESRRA, FERMT2, FGF18, FGFR1,
FLJ11292, FOLH1, FOXJ3, FUBP1, FXYD3, GABRG2, GFI1B, GM2A, GNB3, GPATCH3, GPX7, GUCY1A2, GYG2, H2AC8, HCG4B, HLA-DMA, HMGCS1, HPCA, HROB, IKBKE, IL1B, IPO7, JMJD6, KIF14, KIFBP,
LAMA3, LYRM1, MYL9, NALF2, NENF, NOLC1, NR2C2, NR2E1, OXCT1, PAFAH1B3, PARP2, PPWD1, PTPRC, RECK, RETREG2, RPN1, SACK1E, SMAD3, STAT5B, TFDP1, TGFBR2, TIMM17B, TLE1, TRAM2, ZC2HC1C,
ZSCAN12, ZSCAN16

Set: CPC005 A549 24H-lasalocid sodium-10.0
